Organism: Homo sapiens
Source: Harmonizome dataset Carcinogenome Chemical Perturbation Carcinogenicity Signatures
Set type: small molecule perturbation
Association: gene-small molecule perturbation associations by differential expression of gene following small molecule perturbation
Measurement: gene expression by L1000 assay

Increased expression (33):
- FKBP14 (FKBP prolyl isomerase 14)
- HBA1 (hemoglobin subunit alpha 1)
- SNX11 (sorting nexin 11)
- CXCL2 (C-X-C motif chemokine ligand 2)
- MAP7 (microtubule associated protein 7)
- ANO10 (anoctamin 10)
- WIF1 (Wnt inhibitory factor 1)
- INTS3 (integrator complex subunit 3)
- CASP2 (caspase 2)
- STXBP1 (syntaxin binding protein 1)
- FGFR4 (fibroblast growth factor receptor 4)
- PDIA5 (protein disulfide isomerase family A member 5)
- ST3GAL5 (ST3 beta-galactoside alpha-2,3-sialyltransferase 5)
- SNAP25 (synaptosome associated protein 25)
- WDR76 (WD repeat domain 76)
- GTPBP3 (GTP binding protein 3, mitochondrial)
- NUTF2 (nuclear transport factor 2)
- SAC3D1 (SAC3 domain containing 1)
- SSR3 (signal sequence receptor subunit 3)
- NIP7 (nucleolar pre-rRNA processing protein NIP7)
- CBX1 (chromobox 1)
- COMP (cartilage oligomeric matrix protein)
- SREK1IP1 (SREK1 interacting protein 1)
- TBCA (tubulin folding cofactor A)
- KPNB1 (karyopherin subunit beta 1)
- CWF19L1 (CWF19 like cell cycle control factor 1)
- PI15 (peptidase inhibitor 15)
- CEP85 (centrosomal protein 85)
- HSF2BP (heat shock transcription factor 2 binding protein)
- ORC6 (origin recognition complex subunit 6)
- CNN2 (calponin 2)
- CCNE2 (cyclin E2)
- GMDS (GDP-mannose 4,6-dehydratase)

Decreased expression (56):
- SLC5A6 (solute carrier family 5 member 6)
- ITGAE (integrin subunit alpha E)
- MRPS2 (mitochondrial ribosomal protein S2)
- CDC20 (cell division cycle 20)
- COG7 (component of oligomeric golgi complex 7)
- PARP2 (poly(ADP-ribose) polymerase 2)
- TXNDC9 (thioredoxin domain containing 9)
- PAEP (progestagen associated endometrial protein)
- NT5DC2 (5'-nucleotidase domain containing 2)
- SNCA (synuclein alpha)
- UBAC1 (UBA domain containing 1)
- MUC4 (mucin 4, cell surface associated)
- PIK3C2B (phosphatidylinositol-4-phosphate 3-kinase catalytic subunit type 2 beta)
- P2RX5 (purinergic receptor P2X 5)
- RCBTB2 (RCC1 and BTB domain containing protein 2)
- NAGPA (N-acetylglucosamine-1-phosphodiester alpha-N-acetylglucosaminidase)
- LPAR6 (lysophosphatidic acid receptor 6)
- CNNM4 (cyclin and CBS domain divalent metal cation transport mediator 4)
- RERGL (RERG like)
- CHFR (checkpoint with forkhead and ring finger domains)
- PARM1 (prostate androgen-regulated mucin-like protein 1)
- CCL5 (C-C motif chemokine ligand 5)
- METTL17 (methyltransferase like 17)
- STX11 (syntaxin 11)
- AHSP (alpha hemoglobin stabilizing protein)
- CD1D (CD1d molecule)
- KRT8 (keratin 8)
- CRNKL1 (crooked neck pre-mRNA splicing factor 1)
- ARID4B (AT-rich interaction domain 4B)
- RALGDS (ral guanine nucleotide dissociation stimulator)
- TENT4A (terminal nucleotidyltransferase 4A)
- PLEKHA6 (pleckstrin homology domain containing A6)
- FECH (ferrochelatase)
- DPYD (dihydropyrimidine dehydrogenase)
- KDM3A (lysine demethylase 3A)
- ANKRD36C (ankyrin repeat domain 36C)
- RABGGTA (Rab geranylgeranyltransferase subunit alpha)
- ATP4B (ATPase H+/K+ transporting subunit beta)
- RARRES2 (retinoic acid receptor responder 2)
- HOXD10 (homeobox D10)
- SGK1 (serum/glucocorticoid regulated kinase 1)
- LRRC40 (leucine rich repeat containing 40)
- ALAS2 (5'-aminolevulinate synthase 2)
- SCN2A (sodium voltage-gated channel alpha subunit 2)
- ANXA1 (annexin A1)
- CLN3 (CLN3 lysosomal/endosomal transmembrane protein, battenin)
- ITGA1 (integrin subunit alpha 1)
- EIF5 (eukaryotic translation initiation factor 5)
- HLA-DPA1 (major histocompatibility complex, class II, DP alpha 1)
- ARMCX1 (armadillo repeat containing X-linked 1)
- FBXO21 (F-box protein 21)
- GABRP (gamma-aminobutyric acid type A receptor subunit pi)
- ANXA2 (annexin A2)
- IL10RA (interleukin 10 receptor subunit alpha)
- NOX4 (NADPH oxidase 4)
- PAGE4 (PAGE family member 4)

Gene list: CRCGN015_MCF10A.WT.HP_24H:E14
bisphenol-a 33.32 um perturbation at 24 h in MCF10A.WT.HP (Carcinogenome)
